Vorinostat-Resistant Hct116 Vorinostat-Resistance Candidate GSE56788 1
Homo sapiens, Enrichr library RNAseq Automatic GEO Signatures Human

Study: GSE56788
Set type: genes differentially expressed between conditions of a GEO RNA-seq study

Up-regulated or higher (250):
SERTAD1, HRH1, AMMECR1L, PROSER2, CLIC3, DKK1, BMI1, FHL2, TRIM8, HSPA5, TAX1BP1, PDLIM1, SERTAD2, GPRC5A, TACC2, PPP1R15A, MYO5B, AATF, VGF, MYL2, SIN3B, AKAP12, HBEGF, IRS2, CHD5,
YRDC, CDKN1A, EMP1, AQP3, DNTTIP1, IP6K2, EXOSC5, NFIL3, PDGFA, VPS37B, KIAA1549L, LDLRAD3, ZNF473, NRBP1, ERBIN, SERPINE1, ARG2, ZNF385A, TSC22D1, RGS10, MKRN1, ZFP36L1, GJB3, HBA2, MEF2C,
KLF4, KRT7, TRIB1, PPP6R1, RGS16, ABTB2, PSD3, CLU, C19orf33, ARL14EPL, TMC7, MARK3, UPP1, CRTC2, FLII, SUN3, FAF1, APOBEC3B, TSPYL2, EIF3C, KRT81, IER3, MYO5A, DHRS2, NR4A1,
AGAP1, ALG3, FLNB, DDX27, USP15, PDLIM3, EMP3, FXR1, SBDS, RAB5A, UBB, C18orf54, DMTF1, SLC6A17, MIDN, ATG12, NUS1P1, MAP4K4, ARHGEF2, TERF2IP, CEBPB, BAIAP2L1, BRD2, EIF3H, ARID3B,
DNAJC1, HMGA1, DACT1, KCMF1, KRT86, MTMR3, PNRC2, FOSL1, TOP1, TNFRSF10D, FN1, COQ10B, BTG3, MCC, SH3BGRL3, PMAIP1, BCAR3, KLF5, TXNRD1, MEF2D, CACUL1, IGF2BP2, CPA4, MOSPD1, ATF3,
TTC7B, SERINC2, ABL2, MGLL, CD68, EPPK1, JOSD1, CECR2, SLC20A1, SFN, DFFA, CSRNP1, NR1D1, DIP2B, GDI1, PFDN2, ACP1, NOTUM, GPAT3, S100A10, FLNC, FEM1A, CSNK1A1, JUN, ELL,
PPP2R2A, PIP4K2A, EIF1, HAPSTR1, USP3, PLAUR, MEAF6, ITPRIP, TLNRD1, RNF19B, NSUN5, TICAM1, HAS3, PHLDA2, MAP3K14, NCOA3, TET3, SMOX, DUSP5, STK40, ZNF697, HCN2, AREG, HERC5, SPRY4,
LRRC8A, AKAP8L, SAP18, PLK3, MTHFD2, CHAC1, FTH1, PYGB, FTL, ZSWIM6, IFRD1, GCC1, GAS6, IER5, ATXN1, MYO1E, NRP1, SLC43A2, GDF15, SLC2A3, STAG2, PPP2CB, SYTL2, MYC, ZFP36,
EHD4, RIOK3, HMOX1, RNF44, BACH1, DUSP1, ZNF83, BBC3, EIF3F, CPLX1, USP53, SERINC1, EHD2, WASF2, LAMC2, FGD6, LETM2, JUNB, GPBP1, MICAL2, ITGA2, SEMA7A, AHNAK2, ELK3, YBX3,
TNFRSF10A, RNF38, MAP1LC3B, RNF125, PABPC1, AKAP13, TUBB2A, AP3S1, KRTAP2-3, AC107983.4, AGPAT4, CD55, WNT9A, TNFRSF10B, MEAK7, RHOC, DPF2, TSPAN5, SLC38A2, LIMA1, ETS1, LAMB3, TAF4B, HIP1R, EGR1

Down-regulated or lower (250):
ACSL4, DESI1, ANTXR1, MMUT, ITPRID2, RCAN1, OAS3, IARS2, UNC119B, THUMPD1, TPGS2, CUL4B, PLEKHB1, ITM2C, NSL1, SH3BGRL, CAPN2, DCBLD2, ELOVL7, DUT, GINM1, CYP4F11, HMGN5, TM4SF18, GTF2IP4,
SHMT2, KATNB1, HSDL1, GALNT10, OGFRL1, MSMO1, ZNF704, RAB26, ERI1, IPO8, PCDH7, FAM3C2P, P3H3, SCD, GALNT6, NEBL, FAM3C, FAM13B, CRYBG3, CTTN, CYP24A1, YAP1, POGLUT3, ZNF395, TP53BP2,
ELOVL6, ABHD10, TRERF1, VSIG10, ARHGDIA, DEPDC1B, DYNLL2, TESC, PPP2R5E, B4GALT6, APLP1, METRN, CEP20, PDE3B, C6orf62, BAG1, MELTF, DENND5B, S100A4, CD44, LRRCC1, UTRN, ARL15, PIK3C2B, AP1S3,
MGST1, GATD1, ALCAM, CCSAP, LCORL, TSPAN3, VARS2, SLC6A6, LDAF1, OSGEPL1, ABCC2, PDK1, COQ8B, PBK, POLR1F, KANSL3, KIF14, SLC1A1, PSRC1, AGPAT3, IRAK1BP1, SLC44A1, PIKFYVE, EPN3, SCARB1,
ZNF385B, SOCS5, FKBP10, PTPN12, ITGB8, RHOQ, FAM217B, GTF2I, TLE5, PIR, CPOX, DHRS3, TMX3, MCFD2, ADCY3, EHMT2, CALU, PRDX2, RIMKLA, SLC18B1, CAB39, FBXO2, WASF3, KLHL20, TNS3,
IGFBP2, BTBD7, GPD1L, SEC23A, LNPK, STYX, ARHGAP18, SLC30A7, KDM1B, ABCA2, ALDH1A3, ADGRF1, SLC35B4, AGPAT1, SCARA3, BNIP3, JAK2, WWOX, REEP6, RBSN, LRP5, UBC, LIMK1, PHLDB2, SLC25A23,
FDPS, TANK, RCN2, ADSS2, MKX, MPP7, SMARCA1, SUDS3, GAMT, SCP2, RAB8B, CKAP4, DUS1L, STXBP6, MOB1A, DAG1, ATP6V0E2, SEC22B, PLS3, CBX6, GDE1, CRYBG1, DHFR, INSIG1, PCSK9,
ARL6IP4, MMAB, FBXO9, UBR4, SRD5A1, COL18A1, LAMP2, ARHGAP19, MGAT4B, PNPO, NFIB, HMGCS1, G3BP2, LGALS3BP, RAB38, MTAP, HFE, WDR54, BRIP1, GLS, SORL1, UBP1, CRIM1, OSTC, SLC1A3,
IPO9, DTX4, CYB5A, FDFT1, RAB11FIP2, RTKN2, LSS, RABL6, NQO1, MYB, THEM6, COPS7B, CDC27, INSIG2, MLLT6, CCDC22, PLOD2, PAPSS1, DENND6A, NUP210, DCTN3, GYS1, NXPE3, TMEM50B, GNG11,
DPYSL5, PFKFB4, PLS1, UNC13A, PFN2, ALDH3A2, TLCD4, EIF2AK1, SPCS3, IRGQ, LANCL1, TMEM67, UXS1, RPL22L1, GNE, AKAP11, SHMT1, SLC33A1, PKP4, ATP1A3, LRRC45, TCEA1, CHDH, TIMELESS, HMGN3
